# CPC011 A549 6H-cgs 15943-10.0

Organism: Homo sapiens
Source: Enrichr library LINCS L1000 Chem Pert
Set type: genes differentially expressed after treatment with a drug or compound
Resource: https://clue.io/

Up-regulated or higher (82):
- ACLY (ATP citrate lyase)
- ACTG1 (actin gamma 1)
- ADSL (adenylosuccinate lyase)
- AFF1 (ALF transcription elongation factor 1)
- ALDH9A1 (aldehyde dehydrogenase 9 family member A1)
- ALDOA (aldolase, fructose-bisphosphate A)
- ANK1 (ankyrin 1)
- ANKRD12 (ankyrin repeat domain 12)
- AP2S1 (adaptor related protein complex 2 subunit sigma 1)
- APMAP (adipocyte plasma membrane associated protein)
- APOOL (apolipoprotein O like)
- BNIP3 (BCL2 interacting protein 3)
- CAPN10 (calpain 10)
- CASKIN2 (CASK interacting protein 2)
- CASP1 (caspase 1)
- CDC14A (cell division cycle 14A)
- CLEC1B (C-type lectin domain family 1 member B)
- CMAS (cytidine monophosphate N-acetylneuraminic acid synthetase)
- CTNNA1 (catenin alpha 1)
- CTSE (cathepsin E)
- CXCR5 (C-X-C motif chemokine receptor 5)
- CXXC1 (CXXC finger protein 1)
- CYP2A7 (cytochrome P450 family 2 subfamily A member 7)
- CYSLTR2 (cysteinyl leukotriene receptor 2)
- DKFZP434A062 (uncharacterized LOC26102)
- DLEC1 (DLEC1 cilia and flagella associated protein)
- DMAC2 (distal membrane arm assembly component 2)
- ELOVL6 (ELOVL fatty acid elongase 6)
- FGF14 (fibroblast growth factor 14)
- GJB3 (gap junction protein beta 3)
- GJB5 (gap junction protein beta 5)
- GPD2 (glycerol-3-phosphate dehydrogenase 2)
- HLA-DRA (major histocompatibility complex, class II, DR alpha)
- HOXB8 (homeobox B8)
- HSPA1L (heat shock protein family A (Hsp70) member 1 like)
- HUNK (hormonally up-regulated Neu-associated kinase)
- HUS1 (HUS1 checkpoint clamp component)
- ID4 (inhibitor of DNA binding 4)
- IDH2 (isocitrate dehydrogenase (NADP(+)) 2)
- IDS (iduronate 2-sulfatase)
- IER3IP1 (immediate early response 3 interacting protein 1)
- IFT74 (intraflagellar transport 74)
- IL17RC (interleukin 17 receptor C)
- INPP5D (inositol polyphosphate-5-phosphatase D)
- IPO7 (importin 7)
- KCNA10 (potassium voltage-gated channel subfamily A member 10)
- KCNA2 (potassium voltage-gated channel subfamily A member 2)
- KCNA3 (potassium voltage-gated channel subfamily A member 3)
- KDM4A (lysine demethylase 4A)
- KIF5C (kinesin family member 5C)
- KLK13 (kallikrein related peptidase 13)
- KLK3 (kallikrein related peptidase 3)
- MCTP1 (multiple C2 and transmembrane domain containing 1)
- MFNG (MFNG O-fucosylpeptide 3-beta-N-acetylglucosaminyltransferase)
- MICALL1 (MICAL like 1)
- MTHFD2 (methylenetetrahydrofolate dehydrogenase (NADP+ dependent) 2, methenyltetrahydrofolate cyclohydrolase)
- MYCBP2 (MYC binding protein 2)
- NALF2 (NALCN channel auxiliary factor 2)
- NFATC4 (nuclear factor of activated T cells 4)
- NOS2 (nitric oxide synthase 2)
- NOTCH2 (notch receptor 2)
- NPFFR1 (neuropeptide FF receptor 1)
- NR3C1 (nuclear receptor subfamily 3 group C member 1)
- OPA1 (OPA1 mitochondrial dynamin like GTPase)
- OTUD4 (OTU deubiquitinase 4)
- PDIA5 (protein disulfide isomerase family A member 5)
- PRNP (prion protein (Kanno blood group))
- PTGES (prostaglandin E synthase)
- PTMA (prothymosin alpha)
- PTPN21 (protein tyrosine phosphatase non-receptor type 21)
- PTPRJ (protein tyrosine phosphatase receptor type J)
- SLC27A3 (solute carrier family 27 member 3)
- SYTL2 (synaptotagmin like 2)
- TACC2 (transforming acidic coiled-coil containing protein 2)
- TAF4 (TATA-box binding protein associated factor 4)
- TCFL5 (transcription factor like 5)
- TCOF1 (treacle ribosome biogenesis factor 1)
- TMED5 (transmembrane p24 trafficking protein 5)
- TMEM230 (transmembrane protein 230)
- TOX (thymocyte selection associated high mobility group box)
- TRPM3 (transient receptor potential cation channel subfamily M member 3)
- UBE2C (ubiquitin conjugating enzyme E2 C)

Down-regulated or lower (43):
- AIMP2 (aminoacyl tRNA synthetase complex interacting multifunctional protein 2)
- ANGPT2 (angiopoietin 2)
- AOX1 (aldehyde oxidase 1)
- APOE (apolipoprotein E)
- ARID3B (AT-rich interaction domain 3B)
- BBX (BBX high mobility group box domain containing)
- BTNL3 (butyrophilin like 3)
- CALM1 (calmodulin 1)
- CD58 (CD58 molecule)
- CDV3 (CDV3 homolog)
- CHL1 (cell adhesion molecule L1 like)
- CNTFR (ciliary neurotrophic factor receptor)
- CPNE6 (copine 6)
- ECHDC3 (enoyl-CoA hydratase domain containing 3)
- EIF3M (eukaryotic translation initiation factor 3 subunit M)
- EPS8L2 (EPS8 signaling adaptor L2)
- ETV5 (ETS variant transcription factor 5)
- FGF5 (fibroblast growth factor 5)
- GDI2 (GDP dissociation inhibitor 2)
- GPATCH8 (G-patch domain containing 8)
- GTF2E2 (general transcription factor IIE subunit 2)
- GYG2 (glycogenin 2)
- HLA-DRA (major histocompatibility complex, class II, DR alpha)
- HRK (harakiri, BCL2 interacting protein)
- ITIH3 (inter-alpha-trypsin inhibitor heavy chain 3)
- KDSR (3-ketodihydrosphingosine reductase)
- MAN2B1 (mannosidase alpha class 2B member 1)
- PAN2 (poly(A) specific ribonuclease subunit PAN2)
- PLP1 (proteolipid protein 1)
- PLS3 (plastin 3)
- PPP1R17 (protein phosphatase 1 regulatory subunit 17)
- PTPRK (protein tyrosine phosphatase receptor type K)
- RFX1 (regulatory factor X1)
- SESN1 (sestrin 1)
- SPEN (spen family transcriptional repressor)
- TATDN2 (TatD DNase domain containing 2)
- TERF2IP (TERF2 interacting protein)
- XBP1 (X-box binding protein 1)
- ZNF783 (zinc finger protein 783)
- ZNF79 (zinc finger protein 79)
- ZNHIT2 (zinc finger HIT-type containing 2)
- ZNHIT6 (zinc finger HIT-type containing 6)
- ZPBP (zona pellucida binding protein)
